Organism: Homo sapiens
Source: Enrichr library LINCS L1000 Chem Pert
Set type: genes differentially expressed after treatment with a drug or compound
Resource: https://clue.io/

Up-regulated or higher (126):
- MLLT11 (MLLT11 transcription factor 7 cofactor)
- E2F2 (E2F transcription factor 2)
- MPP1 (MAGUK p55 scaffold protein 1)
- SCD5 (stearoyl-CoA desaturase 5)
- CADM1 (cell adhesion molecule 1)
- ACADM (acyl-CoA dehydrogenase medium chain)
- QPRT (quinolinate phosphoribosyltransferase)
- ADAMTS1 (ADAM metallopeptidase with thrombospondin type 1 motif 1)
- SNX10 (sorting nexin 10)
- STAP2 (signal transducing adaptor family member 2)
- TPD52 (tumor protein D52)
- LEF1 (lymphoid enhancer binding factor 1)
- WIF1 (Wnt inhibitory factor 1)
- BBLN (bublin coiled coil protein)
- GRN (granulin precursor)
- LTBP1 (latent transforming growth factor beta binding protein 1)
- NOTCH3 (notch receptor 3)
- MAGEA6 (MAGE family member A6)
- TRD (T cell receptor delta locus)
- TSPAN13 (tetraspanin 13)
- PGGHG (protein-glucosylgalactosylhydroxylysine glucosidase)
- ACOT7 (acyl-CoA thioesterase 7)
- MAGEA3 (MAGE family member A3)
- VNN1 (vanin 1)
- HMGN5 (high mobility group nucleosome binding domain 5)
- CCL20 (C-C motif chemokine ligand 20)
- CST3 (cystatin C)
- CD84 (CD84 molecule)
- OLR1 (oxidized low density lipoprotein receptor 1)
- GPRASP1 (G protein-coupled receptor associated sorting protein 1)
- SH2D1A (SH2 domain containing 1A)
- SOD2 (superoxide dismutase 2)
- KCNAB2 (potassium voltage-gated channel subfamily A regulatory beta subunit 2)
- DHRS2 (dehydrogenase/reductase 2)
- FAXDC2 (fatty acid hydroxylase domain containing 2)
- RBKS (ribokinase)
- CLU (clusterin)
- RBP1 (retinol binding protein 1)
- NME5 (NME/NM23 family member 5)
- SLC39A6 (solute carrier family 39 member 6)
- PLD3 (phospholipase D family member 3)
- RPL31 (ribosomal protein L31)
- ATP2B2 (ATPase plasma membrane Ca2+ transporting 2)
- MMP9 (matrix metallopeptidase 9)
- TUSC3 (tumor suppressor candidate 3)
- NGRN (neugrin, neurite outgrowth associated)
- AP3S1 (adaptor related protein complex 3 subunit sigma 1)
- DLX2 (distal-less homeobox 2)
- ACKR3 (atypical chemokine receptor 3)
- FLRT2 (fibronectin leucine rich transmembrane protein 2)
- SERPINA5 (serpin family A member 5)
- ORM1 (orosomucoid 1)
- SCG5 (secretogranin V)
- PRSS21 (serine protease 21)
- BLNK (B cell linker)
- SPRR2B (small proline rich protein 2B)
- DMXL2 (Dmx like 2)
- CFD (complement factor D)
- EGR1 (early growth response 1)
- ITGAV (integrin subunit alpha V)
- XIST (X inactive specific transcript)
- EPHX1 (epoxide hydrolase 1)
- GPM6A (glycoprotein M6A)
- MAP1A (microtubule associated protein 1A)
- CTTN (cortactin)
- ISG15 (ISG15 ubiquitin like modifier)
- TCF4 (transcription factor 4)
- HSDL2 (hydroxysteroid dehydrogenase like 2)
- TSPAN7 (tetraspanin 7)
- SEL1L3 (SEL1L family member 3)
- AMFR (autocrine motility factor receptor)
- ZMAT3 (zinc finger matrin-type 3)
- CD3E (CD3 epsilon subunit of T-cell receptor complex)
- ITPR1 (inositol 1,4,5-trisphosphate receptor type 1)
- CRP (C-reactive protein)
- HRG (histidine rich glycoprotein)
- TPMT (thiopurine S-methyltransferase)
- ANKRD36B (ankyrin repeat domain 36B)
- LRRC17 (leucine rich repeat containing 17)
- CYP26A1 (cytochrome P450 family 26 subfamily A member 1)
- ALDH2 (aldehyde dehydrogenase 2 family member)
- LTB (lymphotoxin beta)
- CPE (carboxypeptidase E)
- KYNU (kynureninase)
- GPNMB (glycoprotein nmb)
- CYFIP2 (cytoplasmic FMR1 interacting protein 2)
- SYBU (syntabulin)
- RAB11FIP1 (RAB11 family interacting protein 1)
- COL11A1 (collagen type XI alpha 1 chain)
- LAMP3 (lysosome associated membrane protein 3)
- MN1 (MN1 proto-oncogene, transcriptional regulator)
- POLR2I (RNA polymerase II subunit I)
- ALDH5A1 (aldehyde dehydrogenase 5 family member A1)
- PLBD1 (phospholipase B domain containing 1)
- SERPINA3 (serpin family A member 3)
- CCL8 (C-C motif chemokine ligand 8)
- MAGEA12 (MAGE family member A12)
- PTPRD (protein tyrosine phosphatase receptor type D)
- MAN2B2 (mannosidase alpha class 2B member 2)
- PCBP2 (poly(rC) binding protein 2)
- SFRP4 (secreted frizzled related protein 4)
- ADD3 (adducin 3)
- ITM2A (integral membrane protein 2A)
- GLT8D2 (glycosyltransferase 8 domain containing 2)
- FOSB (FosB proto-oncogene, AP-1 transcription factor subunit)
- CYP2E1 (cytochrome P450 family 2 subfamily E member 1)
- ID3 (inhibitor of DNA binding 3)
- ENPP1 (ectonucleotide pyrophosphatase/phosphodiesterase 1)
- EIF5A (eukaryotic translation initiation factor 5A)
- CTSC (cathepsin C)
- SERPINF1 (serpin family F member 1)
- TCFL5 (transcription factor like 5)
- SELL (selectin L)
- FBP1 (fructose-bisphosphatase 1)
- IFITM1 (interferon induced transmembrane protein 1)
- PEX11A (peroxisomal biogenesis factor 11 alpha)
- RNASET2 (ribonuclease T2)
- NTS (neurotensin)
- LDHB (lactate dehydrogenase B)
- EPHB2 (EPH receptor B2)
- CTSZ (cathepsin Z)
- PTN (pleiotrophin)
- MDFIC (MyoD family inhibitor domain containing)
- AQP1 (aquaporin 1 (Colton blood group))
- HLA-DQA1 (major histocompatibility complex, class II, DQ alpha 1)
- ADA2 (adenosine deaminase 2)

Down-regulated or lower (75):
- ADGRG2 (adhesion G protein-coupled receptor G2)
- AHNAK2 (AHNAK nucleoprotein 2)
- ATP1B1 (ATPase Na+/K+ transporting subunit beta 1)
- AUTS2 (activator of transcription and developmental regulator AUTS2)
- BLCAP (BLCAP apoptosis inducing factor)
- CCNA2 (cyclin A2)
- CCNB2 (cyclin B2)
- CD44 (CD44 molecule (IN blood group))
- CDC20 (cell division cycle 20)
- CDC42EP3 (CDC42 effector protein 3)
- CTBP2 (C-terminal binding protein 2)
- DDIT4 (DNA damage inducible transcript 4)
- DKK1 (dickkopf Wnt signaling pathway inhibitor 1)
- DPYSL2 (dihydropyrimidinase like 2)
- DUSP5 (dual specificity phosphatase 5)
- DUSP6 (dual specificity phosphatase 6)
- EAPP (E2F associated phosphoprotein)
- ETV5 (ETS variant transcription factor 5)
- EZH2 (enhancer of zeste 2 polycomb repressive complex 2 subunit)
- FOSL1 (FOS like 1, AP-1 transcription factor subunit)
- FZD7 (frizzled class receptor 7)
- GABRP (gamma-aminobutyric acid type A receptor subunit pi)
- GAS1 (growth arrest specific 1)
- GINS1 (GINS complex subunit 1)
- GLOD4 (glyoxalase domain containing 4)
- HPGD (15-hydroxyprostaglandin dehydrogenase)
- HSPA8 (heat shock protein family A (Hsp70) member 8)
- IGFBP4 (insulin like growth factor binding protein 4)
- IRS2 (insulin receptor substrate 2)
- ITGA6 (integrin subunit alpha 6)
- JMJD6 (jumonji domain containing 6, arginine demethylase and lysine hydroxylase)
- KEAP1 (kelch like ECH associated protein 1)
- KLK5 (kallikrein related peptidase 5)
- KRT15 (keratin 15)
- KRT7 (keratin 7)
- LBR (lamin B receptor)
- LTF (lactotransferrin)
- MAT2A (methionine adenosyltransferase 2A)
- MCM3 (minichromosome maintenance complex component 3)
- MKI67 (marker of proliferation Ki-67)
- MKNK2 (MAPK interacting serine/threonine kinase 2)
- NFIB (nuclear factor I B)
- NIBAN1 (niban apoptosis regulator 1)
- NR2F2 (nuclear receptor subfamily 2 group F member 2)
- PACSIN2 (protein kinase C and casein kinase substrate in neurons 2)
- PARP2 (poly(ADP-ribose) polymerase 2)
- PCNA (proliferating cell nuclear antigen)
- PDGFA (platelet derived growth factor subunit A)
- PDHX (pyruvate dehydrogenase complex component X)
- PLK1 (polo like kinase 1)
- PNN (pinin, desmosome associated protein)
- PTX3 (pentraxin 3)
- PUF60 (poly(U) binding splicing factor 60)
- PUM1 (pumilio RNA binding family member 1)
- RBPMS (RNA binding protein, mRNA processing factor)
- RPS4Y1 (ribosomal protein S4 Y-linked 1)
- S100P (S100 calcium binding protein P)
- SERPINB5 (serpin family B member 5)
- SLC16A3 (solute carrier family 16 member 3)
- SUV39H1 (SUV39H1 histone lysine methyltransferase)
- SYNCRIP (synaptotagmin binding cytoplasmic RNA interacting protein)
- TACC2 (transforming acidic coiled-coil containing protein 2)
- TCF7L2 (transcription factor 7 like 2)
- TGFBR2 (transforming growth factor beta receptor 2)
- TLE1 (TLE family member 1, transcriptional corepressor)
- TOP2A (DNA topoisomerase II alpha)
- TRAM2 (translocation associated membrane protein 2)
- TRIM29 (tripartite motif containing 29)
- TXLNA (taxilin alpha)
- UBE2C (ubiquitin conjugating enzyme E2 C)
- UBE2S (ubiquitin conjugating enzyme E2 S)
- UPP1 (uridine phosphorylase 1)
- VCAN (versican)
- VGLL4 (vestigial like family member 4)
- ZDHHC6 (zDHHC palmitoyltransferase 6)

Gene list: LJP006 HME1 24H-PHA-793887-10
